Set: CPC005 VCAP 24H-mdl 11,939-10.0
Species: Homo sapiens
Database: Enrichr library LINCS L1000 Chem Pert
Set type: genes differentially expressed after treatment with a drug or compound
Resource: https://clue.io/

Up-regulated or higher (14):
- CCPG1 (cell cycle progression 1)
- BAHD1 (bromo adjacent homology domain containing 1)
- CAPRIN2 (caprin family member 2)
- GABBR2 (gamma-aminobutyric acid type B receptor subunit 2)
- AIMP2 (aminoacyl tRNA synthetase complex interacting multifunctional protein 2)
- CLN8 (CLN8 transmembrane ER and ERGIC protein)
- GBP2 (guanylate binding protein 2)
- BZW2 (basic leucine zipper and W2 domains 2)
- HESX1 (HESX homeobox 1)
- DBP (D-box binding PAR bZIP transcription factor)
- ADGRE5 (adhesion G protein-coupled receptor E5)
- FOS (Fos proto-oncogene, AP-1 transcription factor subunit)
- CRLF2 (cytokine receptor like factor 2)
- GCAT (glycine C-acetyltransferase)

Down-regulated or lower (27):
ADCY9, INTS9, PNMA2, ATXN3, NTRK2, IL12A, OR10J1, ZYX, IFNGR1, ZZEF1, ATP2B1, LRRC14, ZNF821, ALPG, CLEC1B, NOX4, GRB10, ZNF83, YME1L1, BEX4, ALDH9A1, DTX2, CALU, ZNF862, DLEC1,
GATA1, NR4A3
